CPC006 EFO27 6H-tl hras26 brd-k01877528-10.0
Homo sapiens, Enrichr library LINCS L1000 Chem Pert

Set type: genes differentially expressed after treatment with a drug or compound
Resource: https://clue.io/

Up-regulated or higher (113):
- ADH5 (alcohol dehydrogenase 5 (class III), chi polypeptide)
- AGL (amylo-alpha-1,6-glucosidase and 4-alpha-glucanotransferase)
- AIF1 (allograft inflammatory factor 1)
- ANKRD12 (ankyrin repeat domain 12)
- ANXA2P2 (annexin A2 pseudogene 2)
- ANXA7 (annexin A7)
- APBA1 (amyloid beta precursor protein binding family A member 1)
- APOC4 (apolipoprotein C4)
- APOD (apolipoprotein D)
- APOE (apolipoprotein E)
- APOOL (apolipoprotein O like)
- ARHGAP19 (Rho GTPase activating protein 19)
- ARHGAP22 (Rho GTPase activating protein 22)
- ARHGEF15 (Rho guanine nucleotide exchange factor 15)
- ARHGEF3 (Rho guanine nucleotide exchange factor 3)
- ARHGEF6 (Rac/Cdc42 guanine nucleotide exchange factor 6)
- ASGR2 (asialoglycoprotein receptor 2)
- ATF4 (activating transcription factor 4)
- ATP6V0E1 (ATPase H+ transporting V0 subunit e1)
- ATXN2L (ataxin 2 like)
- B3GALT1 (beta-1,3-galactosyltransferase 1)
- B9D2 (B9 domain containing 2)
- BARX1 (BARX homeobox 1)
- BIK (BCL2 interacting killer)
- BRCA2 (BRCA2 DNA repair associated)
- BTF3 (basic transcription factor 3)
- CA6 (carbonic anhydrase 6)
- CAPN10 (calpain 10)
- CAPN9 (calpain 9)
- CAPRIN1 (cell cycle associated protein 1)
- CARMIL1 (capping protein regulator and myosin 1 linker 1)
- CASKIN2 (CASK interacting protein 2)
- CCDC144A (coiled-coil domain containing 144A)
- CCND1 (cyclin D1)
- CCR9 (C-C motif chemokine receptor 9)
- CD33 (CD33 molecule)
- CD44 (CD44 molecule (IN blood group))
- CD81 (CD81 molecule)
- CDHR1 (cadherin related family member 1)
- CEP85 (centrosomal protein 85)
- CEP97 (centrosomal protein 97)
- CGREF1 (cell growth regulator with EF-hand domain 1)
- CLEC4A (C-type lectin domain family 4 member A)
- CLN3 (CLN3 lysosomal/endosomal transmembrane protein, battenin)
- CMAS (cytidine monophosphate N-acetylneuraminic acid synthetase)
- COCH (cochlin)
- COPS8 (COP9 signalosome subunit 8)
- CORO1A (coronin 1A)
- CREB1 (cAMP responsive element binding protein 1)
- CTBS (chitobiase)
- DCHS2 (dachsous cadherin-related 2)
- DENR (density regulated re-initiation and release factor)
- DICER1 (dicer 1, ribonuclease III)
- DIMT1 (DIM1 rRNA methyltransferase and ribosome maturation factor)
- DRD1 (dopamine receptor D1)
- DSP (desmoplakin)
- DTL (denticleless E3 ubiquitin protein ligase adapter)
- EDA (ectodysplasin A)
- EEF1A2 (eukaryotic translation elongation factor 1 alpha 2)
- EID1 (EP300 interacting inhibitor of differentiation 1)
- ELK4 (ETS transcription factor ELK4)
- EMC7 (ER membrane protein complex subunit 7)
- EP300 (EP300 lysine acetyltransferase)
- EPHA3 (EPH receptor A3)
- EPOR (erythropoietin receptor)
- ERGIC3 (ERGIC and golgi 3)
- ERLIN1 (ER lipid raft associated 1)
- FBXL12 (F-box and leucine rich repeat protein 12)
- FLJ42627 (uncharacterized LOC645644)
- GABBR2 (gamma-aminobutyric acid type B receptor subunit 2)
- GOLGB1 (golgin B1)
- GTF2H3 (general transcription factor IIH subunit 3)
- HADHA (hydroxyacyl-CoA dehydrogenase trifunctional multienzyme complex subunit alpha)
- HEY1 (hes related family bHLH transcription factor with YRPW motif 1)
- HIGD1B (HIG1 hypoxia inducible domain family member 1B)
- HIGD2A (HIG1 hypoxia inducible domain family member 2A)
- HLF (HLF transcription factor, PAR bZIP family member)
- HLTF (helicase like transcription factor)
- HNF4G (hepatocyte nuclear factor 4 gamma)
- HSPH1 (heat shock protein family H (Hsp110) member 1)
- ICA1 (islet cell autoantigen 1)
- IDH1 (isocitrate dehydrogenase (NADP(+)) 1)
- IGHM (immunoglobulin heavy constant mu)
- INF2 (inverted formin 2)
- ING1 (inhibitor of growth family member 1)
- IPO7 (importin 7)
- ITGA4 (integrin subunit alpha 4)
- MBNL2 (muscleblind like splicing regulator 2)
- MELK (maternal embryonic leucine zipper kinase)
- MPP3 (MAGUK p55 scaffold protein 3)
- NOTCH1 (notch receptor 1)
- NPAS1 (neuronal PAS domain protein 1)
- NPHP4 (nephrocystin 4)
- NR3C1 (nuclear receptor subfamily 3 group C member 1)
- NREP (neuronal regeneration related protein)
- NUBP2 (NUBP iron-sulfur cluster assembly factor 2, cytosolic)
- PHGDH (phosphoglycerate dehydrogenase)
- PHKB (phosphorylase kinase regulatory subunit beta)
- PKP3 (plakophilin 3)
- PLS1 (plastin 1)
- POU5F1P4 (POU class 5 homeobox 1 pseudogene 4)
- PROS1 (protein S)
- PSMB8 (proteasome 20S subunit beta 8)
- PTK2B (protein tyrosine kinase 2 beta)
- PTPRC (protein tyrosine phosphatase receptor type C)
- REG1CP (regenerating family member 1 gamma, pseudogene)
- SPAG7 (sperm associated antigen 7)
- STAMBP (STAM binding protein)
- TANK (TRAF family member associated NFKB activator)
- TLCD3A (TLC domain containing 3A)
- UBR5 (ubiquitin protein ligase E3 component n-recognin 5)
- VAV3 (vav guanine nucleotide exchange factor 3)
- ZNF586 (zinc finger protein 586)

Down-regulated or lower (91):
- EED (embryonic ectoderm development)
- CASP3 (caspase 3)
- ASB1 (ankyrin repeat and SOCS box containing 1)
- RAB3GAP1 (RAB3 GTPase activating protein catalytic subunit 1)
- ZYX (zyxin)
- ERG28 (ergosterol biosynthesis 28 homolog)
- FBN1 (fibrillin 1)
- ITGA2B (integrin subunit alpha 2b)
- SPINK2 (serine peptidase inhibitor Kazal type 2)
- NALF2 (NALCN channel auxiliary factor 2)
- CCN2 (cellular communication network factor 2)
- ALPL (alkaline phosphatase, biomineralization associated)
- RNASEH2A (ribonuclease H2 subunit A)
- KDSR (3-ketodihydrosphingosine reductase)
- KAT7 (lysine acetyltransferase 7)
- GNA11 (G protein subunit alpha 11)
- FGF18 (fibroblast growth factor 18)
- SLC22A1 (solute carrier family 22 member 1)
- PLXNA1 (plexin A1)
- RPN1 (ribophorin I)
- SSTR3 (somatostatin receptor 3)
- DPP6 (dipeptidyl peptidase like 6)
- ARID5B (AT-rich interaction domain 5B)
- PARP1 (poly(ADP-ribose) polymerase 1)
- PLSCR4 (phospholipid scramblase 4)
- CD84 (CD84 molecule)
- ABI2 (abl interactor 2)
- CTRL (chymotrypsin like)
- H2AC8 (H2A clustered histone 8)
- ZPBP (zona pellucida binding protein)
- ARMC9 (armadillo repeat containing 9)
- TIMM17B (translocase of inner mitochondrial membrane 17B)
- ESS2 (ess-2 spliceosome associated protein)
- ZSCAN16 (zinc finger and SCAN domain containing 16)
- HROB (homologous recombination factor with OB-fold)
- SRGN (serglycin)
- ZNF839 (zinc finger protein 839)
- ARHGAP25 (Rho GTPase activating protein 25)
- ZSCAN12 (zinc finger and SCAN domain containing 12)
- HLA-B (major histocompatibility complex, class I, B)
- SRC (SRC proto-oncogene, non-receptor tyrosine kinase)
- ATP6V1D (ATPase H+ transporting V1 subunit D)
- SESN1 (sestrin 1)
- HLA-DMA (major histocompatibility complex, class II, DM alpha)
- CENPA (centromere protein A)
- SQLE (squalene epoxidase)
- KDR (kinase insert domain receptor)
- DEGS1 (delta 4-desaturase, sphingolipid 1)
- HAVCR1 (hepatitis A virus cellular receptor 1)
- SOD2 (superoxide dismutase 2)
- BTN3A1 (butyrophilin subfamily 3 member A1)
- KIF14 (kinesin family member 14)
- LPGAT1 (lysophosphatidylglycerol acyltransferase 1)
- OXCT1 (3-oxoacid CoA-transferase 1)
- GFI1B (growth factor independent 1B transcriptional repressor)
- ITGA1 (integrin subunit alpha 1)
- GTF2A1 (general transcription factor IIA subunit 1)
- DTNA (dystrobrevin alpha)
- MRPL19 (mitochondrial ribosomal protein L19)
- HS3ST1 (heparan sulfate-glucosamine 3-sulfotransferase 1)
- ZNF93 (zinc finger protein 93)
- CHIC2 (cysteine rich hydrophobic domain 2)
- MTERF3 (mitochondrial transcription termination factor 3)
- BTC (betacellulin)
- ZNHIT1 (zinc finger HIT-type containing 1)
- DKK3 (dickkopf Wnt signaling pathway inhibitor 3)
- PRY (PTPN13 like Y-linked)
- ZRSR2 (zinc finger CCCH-type, RNA binding motif and serine/arginine rich 2)
- HTR3A (5-hydroxytryptamine receptor 3A)
- SIKE1 (suppressor of IKBKE 1)
- STAT5B (signal transducer and activator of transcription 5B)
- PAX8 (paired box 8)
- PRPF18 (pre-mRNA processing factor 18)
- ALOX5 (arachidonate 5-lipoxygenase)
- BNIP3L (BCL2 interacting protein 3 like)
- SLC30A10 (solute carrier family 30 member 10)
- IL16 (interleukin 16)
- EGFR (epidermal growth factor receptor)
- DAXX (death domain associated protein)
- SLC29A1 (solute carrier family 29 member 1 (Augustine blood group))
- PSMC6 (proteasome 26S subunit, ATPase 6)
- FAM13A (family with sequence similarity 13 member A)
- IPO13 (importin 13)
- ZNF84 (zinc finger protein 84)
- ARHGAP35 (Rho GTPase activating protein 35)
- ZZEF1 (zinc finger ZZ-type and EF-hand domain containing 1)
- DPF2 (double PHD fingers 2)
- KHDRBS3 (KH RNA binding domain containing, signal transduction associated 3)
- HPRT1 (hypoxanthine phosphoribosyltransferase 1)
- POLR3F (RNA polymerase III subunit F)
- CD320 (CD320 molecule)
